Gene list: BRD-K37687095_AZD-8330_HS578T_24_h_1.11_um
Species: Homo sapiens
Database: Harmonizome dataset LINCS L1000 CMAP Signatures of Differentially Expressed Genes for Small Molecules
Set type: small molecule perturbation
Association: gene-small molecule associations by differential expression of gene following small molecule perturbation
Measurement: gene expression by L1000 assay

Increased expression (85):
1060P11.3, CELF2, RGS1, LPIN1, IGKV1-5, TSC22D3, CLU, LXN, UCHL1, JCHAIN, SELL, SAMSN1, PDIA5, IGKC, ATP2B4, S100A7, TFF3, BEX3, RCN1, CDKN1A, DENND2D, BLVRB, CYFIP2, RRAGD, TOB1,
SELENOP, CRYAB, PGGHG, GSTM3, APOC1, ATP1B1, ADA, EBI3, HMOX1, ARMCX3, ASMTL, MBNL2, ITGAV, TTC39A, BIRC3, TNNC1, PLAGL1, CCR7, ZNF652, LPL, CD58, ACTC1, PROM1, REEP1, SYNGR3,
SERPINB1, CD300A, ACTA1, H2BC5, SLC1A1, PLXNB2, IL32, SCGB2A2, BACE2, ATF3, TPD52L1, PAWR, RUNX3, RAB9A, NNMT, RASSF2, LCN2, SCD, HP, MGLL, ABHD4, STOM, ABCG1, HSPB8, HILPDA,
PON2, KRT14, PIR, H2AC6, CD59, TNNT1, SNX11, NFKBIA, TRAF5, SLC25A4

Decreased expression (104):
ALDH1A3, ANP32E, ASF1B, BRCA1, C2CD5, CASP1, CCNA2, CCND2, CCNE2, CDC25A, CDC45, CDC6, CDK1, CENPU, CRYBG1, CXCL1, DHFR, DKK1, DNAJC9, DTL, DUSP6, E2F2, EFHD2, EMG1, ENC1,
ESPL1, ETV1, EXO1, FANCG, FANCI, FEN1, FOLH1, FOSL1, FOXM1, GINS1, HJURP, HLA-DPA1, HMGA1, HMGB2, IGF2BP3, IGFBP2, ITGA6, KCNJ2, KCTD12, KIF11, KIF15, KIF18B, LIG1, LMNB2, LPAR1,
MAD2L1, MCM10, MCM2, MCM3, MCM4, MCM6, MCM7, MELK, MSH2, MYBL1, MYC, NEIL3, NEMP1, NET1, NETO2, NFE2L3, NPY, NT5E, PCLAF, PCNA, PHLDA1, PHLDA2, PLAU, PRC1, PRKDC,
PSPH, RACGAP1, RAD51, RAD51AP1, RANBP1, RFC3, RFX5, RGCC, RRM1, RRM2, SMAGP, SMC1A, SPRY2, STEAP1, STK39, STMN1, STX1A, SUV39H1, TIMELESS, TOP2A, TRIP13, TRMT5, TUBB4B, TYMS, UBE2C,
UNG, VSNL1, YKT6, ZWINT
